Set: CPC001 PC3 24H-kf 38789-10.0
Species: Homo sapiens
Database: Enrichr library LINCS L1000 Chem Pert
Set type: genes differentially expressed after treatment with a drug or compound
Resource: https://clue.io/

Up-regulated or higher (54):
- ABCA5 (ATP binding cassette subfamily A member 5)
- ABCA6 (ATP binding cassette subfamily A member 6)
- ABCD3 (ATP binding cassette subfamily D member 3)
- ANXA11 (annexin A11)
- AP1M2 (adaptor related protein complex 1 subunit mu 2)
- AQP1 (aquaporin 1 (Colton blood group))
- ATG9A (autophagy related 9A)
- AZGP1P1 (AZGP1 pseudogene 1)
- CASP1 (caspase 1)
- CAV1 (caveolin 1)
- CCHCR1 (coiled-coil alpha-helical rod protein 1)
- CCR1 (C-C motif chemokine receptor 1)
- CD8B (CD8 subunit beta)
- CENPS (centromere protein S)
- CHD7 (chromodomain helicase DNA binding protein 7)
- CIDEB (cell death inducing DFFA like effector b)
- CLDN7 (claudin 7)
- COL4A3 (collagen type IV alpha 3 chain)
- COX7C (cytochrome c oxidase subunit 7C)
- CPA2 (carboxypeptidase A2)
- CREB3L1 (cAMP responsive element binding protein 3 like 1)
- DCAF11 (DDB1 and CUL4 associated factor 11)
- DDO (D-aspartate oxidase)
- DNAJB4 (DnaJ heat shock protein family (Hsp40) member B4)
- DRD3 (dopamine receptor D3)
- E2F2 (E2F transcription factor 2)
- EMC7 (ER membrane protein complex subunit 7)
- EML3 (EMAP like 3)
- EPHX2 (epoxide hydrolase 2)
- ERG (ETS transcription factor ERG)
- EZH2 (enhancer of zeste 2 polycomb repressive complex 2 subunit)
- FAM234B (family with sequence similarity 234 member B)
- FGA (fibrinogen alpha chain)
- GOSR1 (golgi SNAP receptor complex member 1)
- HEY1 (hes related family bHLH transcription factor with YRPW motif 1)
- HROB (homologous recombination factor with OB-fold)
- IL21R (interleukin 21 receptor)
- LINC00574 (long independently transcribed non-coding RNA 574)
- NRG1 (neuregulin 1)
- NUDT21 (nudix hydrolase 21)
- NUP188 (nucleoporin 188)
- PHKB (phosphorylase kinase regulatory subunit beta)
- PVR (PVR cell adhesion molecule)
- RASGRP2 (RAS guanyl releasing protein 2)
- RFC5 (replication factor C subunit 5)
- RPN1 (ribophorin I)
- SMNDC1 (survival motor neuron domain containing 1)
- SMYD3 (SET and MYND domain containing 3)
- TAFAZZIN (tafazzin, phospholipid-lysophospholipid transacylase)
- TBXA2R (thromboxane A2 receptor)
- TGFBR2 (transforming growth factor beta receptor 2)
- TSKU (tsukushi, small leucine rich proteoglycan)
- UBE2C (ubiquitin conjugating enzyme E2 C)
- ZNF512B (zinc finger protein 512B)

Down-regulated or lower (48):
ACTB, BLK, C7, CALCRL, CARD10, CDKN1A, CES3, CHN2, CHRNA4, CLDN11, CLOCK, CTRL, DCUN1D4, DDX3X, DUSP3, DYRK1B, EIF4EBP1, EPHB2, EPM2AIP1, EPN1, FBXO9, FOLH1, GFPT1, GNAS, GPATCH8,
GPD2, HFE, HUS1, IGFALS, IKBKE, IL22RA1, IQGAP1, LSR, MAPKAPK2, MYL9, NPRL3, NRP1, RECK, RUVBL1, S100A13, SACK1E, SNX6, SOS2, SYPL1, TDRD3, TM9SF3, TMEM267, TRAM2
